GSE152441,GSE152442 1 V 4 FOLIC ACID HUMAN
Homo sapiens, Enrichr library RummaGEO DrugPerturbations 2025

Study: GSE152441, GSE152442
Set type: genes differentially expressed after treatment with a drug or compound
Resource: https://rummageo.com/

Up-regulated or higher (543):
ABHD17B, ABHD3, ABI1, ACAD10, ADAT1, ADCK5, ADD1, AFF1, AGFG2, AKR7A2, ALDH9A1, ALG13, ALKBH5, AMN1, ANAPC16, ANKIB1, ANKMY2, ANKRD13A, ANKRD50, AP3M2, APLP2, APPBP2, AQP3, ARFGAP3, ARHGAP26,
ARHGEF11, ARHGEF12, ARHGEF7, ARID3B, ARIH1, ARL15, ARL2BP, ARL3, ARPC5, ARRDC4, ARSD, ASMTL, ATF5, ATP11B, ATP6V1B2, BACC1, BACE1, BARD1, BBLN, BCL2L1, BCORL1, BIN2, BMP2K, BNIP3, BNIP3L,
BRD2, BRPF3, BSDC1, BTG1, BTG2, BTG3, C1orf198, C1orf226, C21orf58, C2CD2L, C2orf42, C5orf22, C6orf89, CASC3, CAVIN1, CBX4, CCDC32, CCDC69, CCND3, CCNG1, CCNI, CCNYL1, CCSAP, CD164, CD69,
CD82, CDC42EP4, CDIPT, CDKN2D, CDON, CDPF1, CELF2, CEMIP2, CEP170B, CEP85, CFAP161, CFLAR, CHCHD7, CHKA, CHMP1B, CHMP7, CHST11, CHST2, CIC, CIRBP, CISD2, CITED2, CLSPN, COX19, CREB1,
CRY1, CSF2RB, CSGALNACT2, CSRNP1, CSRNP2, CTR9, CXCL10, CXCL3, CXXC5, CYLD, CYTH2, CYTH3, DAB2, DACT3, DCUN1D3, DDA1, DENND10, DESI2, DHFR, DISP3, DLC1, DMXL2, DNAJC21, DNM3, DNMBP,
DOP1B, DPYSL3, DUSP6, E2F7, EFCAB9, EFNB2, EFR3A, EFR3B, EGLN1, EIF4EBP2, ELL2, EMC10, EML4, EPB41L2, EPB41L5, EPG5, EPHX1, ERI1, ETS1, ETV6, EVI5L, EZR, FAABTP, FAM117A, FAM120AOS,
FAM13B, FAM149B1, FAM220A, FAM222A, FAM89B, FARP2, FBXO21, FBXO9, FGD6, FGF23, FLT1, FTH1, FTL, FUBP3, FXR2, GALNT10, GARRE1, GATA2, GBP5, GCLC, GDAP2, GDF11, GFPT1, GLCE, GLE1,
GLUL, GMCL1, GPRIN1, GSE1, GUCY1B1, H1-10, H2AC6, H2AX, H2BC12, H2BC21, H3-3B, H3C7, HAUS8, HBEGF, HDHD2, HELZ2, HERC3, HEXIM1, HHEX, HIF1A, HIPK1, HIPK2, HIPK3, HMGB2, HMGN1,
HMGN2, HMGXB4, HSDL1, ID1, ID2, IDS, IER2, IER3, IFFO2, IFT52, IL6ST, ILRUN, INPP5F, INSIG1, INTS15, INTS7, IQCN, IQGAP1, IRF2BP2, IRF7, ITGB3, ITPR1, JAK1, JAK3, JPT1,
JUND, KCNK5, KDM1B, KDM3A, KDM4B, KIAA0513, KIAA1191, KIAA1958, KIF13B, KIF1B, KIF4A, KLC1, KLHL24, KLHL7, KLHL8, LASP1, LIFR, LMTK2, LONP1, LPIN2, LRCH3, LRP11, LRP12, LRRC57, LRRFIP2,
LUZP1, LZTS3, MAP1LC3B, MAP2K3, MAP3K5, MAPK8, MAPK9, MARF1, MARK2, MASTL, MAX, MBOAT2, MCRIP1, MED12L, MED13, MED17, MEF2A, MEX3B, MFHAS1, MKNK2, MLXIP, MMP24OS, MNAT1, MOCS2, MOSPD1,
MPC1, MPRIP, MTMR12, MXD3, MXD4, MYO5A, NABP1, NATD1, NBPF1, NBPF19, NBR1, NCAPD2, NCAPH, NCK2, NCOA1, NCOA3, NCOA5, NDEL1, NECAP1, NEIL3, NEK9, NFATC3, NFIL3, NFKBIZ, NKX2-3,
NLK, NMT2, NPC1, NPPC, NT5DC1, NTRK3, NUTM2D, NXN, OPTN, ORC4, OSBPL11, OSBPL2, OTUD7B, PAG1, PCNT, PCYOX1, PDPK1, PELI1, PEX19, PHF1, PHLDA1, PHLPP2, PIAS3, PICALM, PIGU,
PIM2, PIM3, PIP4K2A, PIP5K1C, PITRM1, PLEKHG2, PLK2, PNMA1, PNPLA8, POC5, POLE4, POLG2, PPFIA1, PPM1A, PPM1B, PPM1D, PPP1R10, PPP1R12C, PPP1R15A, PPP1R21, PPP1R9B, PPP3CA, PPP3CB, PPP3CC, PPP6R3,
PRG2, PRKAR1A, PRKAR2B, PRKCA, PRKCB, PRPF38B, PRRC2A, PRRC2B, PTGER3, PTGS2, PTP4A2, PTPN12, PTPRE, QKI, QTMAN, RAB11FIP1, RAB2B, RAB3IP, RAB5B, RAB6A, RAD21, RAD54B, RALB, RALGAPA1, RALGAPA2,
RAP1B, RAP2A, RAP2B, RAPGEF2, RAVER1, RBPMS, RC3H2, RELA, RFLNB, RHNO1, RIC1, RIPK1, RNASEH2A, RNF11, RNF24, RNPEP, RPS27L, RRAGA, RRAGC, RRAS2, RRM2, RSPH3, RTF2, RUNX1, RWDD2B,
RYBP, SAMD14, SAMSN1, SCAF4, SCAMP2, SEC16A, SEMA7A, SEPTIN2, SERPINI1, SERTAD2, SESN2, SETD2, SF3B2, SH3GL3, SH3KBP1, SH3PXD2B, SIK2, SIRT2, SLC23A1, SLC25A30, SLC2A3, SLC38A1, SLC44A1, SLC44A2, SLC4A8,
SLX4, SMAD3, SMARCD1, SMC1A, SNAP29, SNTB2, SNX15, SNX19, SNX5, SNX6, SOCS1, SOCS3, SOD2, SORBS1, SP8, SPAG9, SPATS2, SPECC1L, SPPL2A, SPTAN1, SRGAP2, SRGAP2B, SRPK2, SRSF5, SRSF6,
SSH1, STAT1, STAT3, STAU1, STIL, STIM2, STK24, STON2, STRADB, STS, STXBP5, STXBP6, SUN1, SUN2, SYNE2, TACC3, TAF12, TAFA2, TAL1, TAPT1, TAX1BP1, TAX1BP3, TBCK, TES, TESK2,
TEX2, TGFB1, TGFBR1, THAP8, TINF2, TLNRD1, TMBIM6, TMEM50A, TMSB10, TNF, TNFAIP3, TNFRSF10D, TNFRSF12A, TNIK, TNKS, TNKS2, TOB1, TOPORS, TPT1, TRIM23, TRIM33, TRIM4, TRIM5, TRIM8, TRIP4,
TRMO, TSC22D2, TSTD1, TTPAL, TXNIP, UBE2A, UBE2H, UBFD1, UBQLN2, ULK1, UNC119, USP25, USP34, USP47, USP48, USP6NL, USP7, USP9X, UXS1, VASH1, VCL, VPS26C, VPS37A, VPS45, VRK3,
WDR26, WDR45B, WDR47, WWP1, YKT6, ZC3HAV1, ZCCHC24, ZDHHC18, ZER1, ZFP36, ZFP36L1, ZKSCAN2, ZMIZ1, ZNF445, ZNF503, ZNF791, ZNF837, ZSWIM6

Down-regulated or lower (605):
ACE, ACP3, ACSL5, ACSM3, ADAM22, ADAM28, ADAP1, ADCY7, ADGRB1, ADGRE2, ADGRG1, ADGRG3, ADGRG5, ADGRL1, ADRA1D, AFF3, AGPAT3, AGPAT4, AHNAK, AHRR, AKAP13, AKAP6, AKNA, ALKBH4, ALPG,
ANGPT1, ANGPT2, ANGPTL6, ANK1, ANKRD13B, ANKRD44, ANO1, ANPEP, ANXA1, AOAH, APBB1IP, APOBEC3B, APOBEC3C, APOBEC3H, APOBR, APOC2, APOL1, ARHGAP22, ARHGAP23, ARHGAP24, ARHGAP25, ARHGAP30, ARHGAP31, ARHGAP9, ARHGEF3,
ARHGEF6, ARID5B, ARL11, ARMCX4, ARRDC2, ASB13, ASIC1, ATP10A, ATP13A4, ATP8B4, ATP9A, AVPR1B, B3GNT3, B3GNT8, B4GALNT4, B4GALT2, BACE2, BAIAP2L1, BDH2, BFSP1, BIK, BIN1, BIRC7, BOC, BPIFB4,
BSPRY, BTK, BTN3A1, BTN3A2, BTN3A3, C11orf21, C1QTNF4, C1R, C1RL, C1S, C2CD2, C3orf80, C4orf50, CABLES1, CACNA1D, CACNG5, CALCRL, CALML4, CALN1, CAPN2, CARD6, CARD9, CARMIL2, CAVIN2, CBLN2,
CCDC106, CCDC28B, CCL1, CCL3L1, CCR1, CCR5, CCRL2, CD1E, CD244, CD300A, CD300LF, CD34, CD38, CD6, CD79A, CD79B, CD84, CD93, CD96, CERCAM, CES3, CFAP263, CFP, CHD3, CHST10,
CHST12, CHST13, CIITA, CKB, CLCA2, CLCN4, CLEC11A, CLEC12A, CLEC12B, CLEC9A, CLN3, CNOT12, COA7, COL5A1, COL9A2, COMTD1, CORIN, CPNE5, CPT1A, CRMP1, CSF1R, CSF2RA, CTSG, CTSS, CXCR2,
CXXC1, CYB561, CYP26B1, CYSLTR1, DAB2IP, DAPK2, DBN1, DBNDD2, DDC, DEF6, DENND1C, DENND2D, DEPTOR, DERL3, DFFB, DGKA, DGKG, DIO2, DNAJC17, DNASE2, DOCK10, DOK2, DPP7, DRAM1, DRP2,
DSC3, DUOX1, DYTN, E2F2, EBI3, ECM1, ECPAS, ELFN1, ELOVL6, EMP1, EMP2, ENG, ENO3, ENPP2, ENTREP3, EPB41L3, EPHA2, EPHB6, ERAP2, ERG, ERLIN2, ESRRG, EVI2B, F2RL2, FAM124B,
FAM171A1, FAM3D, FAM86B1, FANCD2, FASTKD2, FBXO32, FCGRT, FCSK, FERMT3, FFAR2, FGD3, FGFR2, FJX1, FMN1, FMNL1, FOLR2, FOSL1, FOXJ1, FREM1, FRMD4A, FYB1, GAD1, GALM, GALNT18, GAR1,
GAS7, GATB, GCNT2, GGT5, GIMAP7, GIMAP8, GJA1, GJA5, GNG4, GNPDA1, GOLGA8M, GOLGA8Q, GP6, GPA33, GPAT3, GPATCH4, GPR141, GPR162, GPR17, GPR174, GPR21, GPR85, GPRC5C, GPSM3, HAPLN1,
HAPLN3, HLA-DMA, HLA-DRA, HLA-DRB3, HLF, HOMER2, HPDL, HPSE2, HSPA5, HTRA3, ICAM3, ID3, IFRD2, IGLL1, IGSF10, IGSF3, IKZF1, IL17RE, IL18RAP, IL2RG, IL33R, IL6R, IL7R, IL9R, IPO8,
IRAG2, IRAK1, IRF5, ITGA2B, ITGA4, ITGAL, ITGAX, ITPRIPL1, JADE2, JAG1, KANK1, KANK4, KAT2A, KAZALD1, KCNA6, KCNJ15, KCNJ2, KCNK17, KCNN4, KCNQ5, KCTD15, KIAA1217, KIF25, KLK1, LAIR1,
LAMC3, LCK, LGALS12, LGALS3BP, LHX6, LILRB2, LIN28B, LINGO3, LOX, LPIN3, LPXN, LRFN1, LRFN4, LRRC27, LRRC3, LRRC37A3, LRRC8D, LRSAM1, LSP1, LTBP1, LYZ, LZTS2, MACROD1, MANEAL, MAP3K10,
MAP4K1, MATK, MBOAT1, MCTP1, MDFI, MDFIC, MDK, MEAK7, MEGF6, MELTF, METAP1D, MEX3A, MFNG, MICALL1, MKS1, MLC1, MLKL, MLLT6, MMACHC, MMP15, MMP2, MMRN2, MPO, MPPED1, MRC1,
MROH6, MRPL11, MTA3, MUC1, MYADM, MYCN, MYO15B, MYO18A, MYO1F, MYO3B, MZB1, NAGPA, NCF2, NCOA3, NCR2, NDRG2, NDST1, NFAM1, NFIB, NIPAL2, NKAIN4, NKG7, NLRP12, NLRP2, NNT,
NPRL3, NREP, NRROS, NRXN2, NTNG2, NTPCR, NTSR1, NXPE3, NYNRIN, OAF, OCA2, OLFM4, OXCT1, P2RX5, P2RY6, P2RY8, P3H3, PADI2, PALD1, PARP10, PARP15, PARP3, PARP8, PCDH12, PCDH9,
PCDHB2, PCDHGA6, PDE4B, PECAM1, PFAS, PGGHG, PHACTR1, PIWIL3, PKN3, PKP3, PLB1, PLCB4, PLCH1, PLD4, PLD6, PLEKHA6, PLXNA2, PLXNB1, PLXNB3, POLR1B, POU2F2, PPARGC1B, PPFIA3, PPFIBP2, PPP1R27,
PRAM1, PRKCH, PRMT6, PRSS2, PRSS57, PRSS58, PRX, PSTPIP1, PTAFR, PTGIR, PTGS1, PTPN22, PTPN6, PTPRJ, PTPRM, PWWP2B, RAB29, RAB3IL1, RAB7B, RAET1E, RAPGEF3, RASGRF1, RASGRP2, RASGRP3, RASGRP4,
RASL10B, RCSD1, RGL4, RGS14, RHBDF2, RIN3, RIPOR2, ROBO3, RPS6KA4, RPS6KL1, RTN4IP1, RUSC2, RYR2, S1PR4, SAMD10, SCN2A, SEC14L6, SELENOP, SELPLG, SEMA6B, SEPSECS, SH3BP4, SH3TC1, SH3TC2, SHISAL1,
SHROOM4, SIGIRR, SIGLEC10, SIGLEC14, SIGLEC5, SIGLEC6, SIRPA, SLA2, SLAMF6, SLAMF7, SLC17A9, SLC18A1, SLC19A1, SLC1A3, SLC22A11, SLC25A43, SLC27A3, SLC2A5, SLC33A2, SLC35G1, SLC38A5, SLC38A7, SLC39A10, SLC52A3, SLC60A1,
SLC6A6, SLC7A1, SLC7A8, SLCO1B1, SLCO4A1, SMIM24, SMIM44, SMPDL3B, SNX20, SORBS3, SORD, SORL1, SPATA31C1, SPATA31C2, SPATC1, SPI1, SPINT1, SPINT2, SPNS3, STARD13, STC2, STK32B, STYK1, SYNGAP1, SYTL1,
TBKBP1, TBL1XR1, TCEA3, TCF7L2, TESMIN, TFR2, TGFBRAP1, THBS1, TIMCC, TM4SF1, TM4SF18, TMC8, TMEM106A, TMEM132E, TMEM144, TMEM150B, TMEM154, TMEM217, TMEM229B, TMEM268, TNFAIP2, TNFRSF1B, TNFRSF25, TNFRSF8, TNFSF13,
TNFSF8, TNN, TNS1, TNS3, TOMM40L, TOR3A, TPM2, TRAF3IP2, TRAF3IP3, TRANK1, TREML2, TRERF1, TRIB1, TRIM14, TRIM22, TRIP6, TRPM2, TSNARE1, TSPAN32, TSPO, TTBK1, TTC28, TXNDC15, TXNRD2, TYRO3,
UAP1L1, UBASH3B, UBXN11, UNC93A, UNC93B1, UPP1, USP24, USP43, USP44, VNN1, VNN2, VPS35L, WDFY4, WIPF1, WNT10B, WNT8A, WNT9B, ZBTB47, ZBTB7B, ZC3H12D, ZMYND8, ZNF296, ZNF343, ZNF395, ZNF432,
ZNF467, ZNF618, ZNF689, ZNF692, ZNF768
